Gene set: MAP3K7
Species: Homo sapiens
Database: Harmonizome dataset LINCS L1000 CMAP CRISPR Knockout Consensus Signatures
Description: mitogen-activated protein kinase kinase kinase 7. The protein encoded by this gene is a member of the serine/threonine protein kinase family. This kinase mediates the signaling transduction induced by TGF beta and morphogenetic protein (BMP), and controls a variety of cell functions including transcription regulation and apoptosis. In response to IL-1, this protein forms a kinase complex including TRAF6, MAP3K7P1/TAB1 and MAP3K7P2/TAB2; this complex is required for the activation of nuclear factor kappa B. This kinase can also activate MAPK8/JNK, MAP2K4/MKK4, and thus plays a role in the cell response to environmental stresses. Four alternatively spliced transcript variants encoding distinct isoforms have been reported. [provided by RefSeq, Jul 2008] (NCBI Entrez Gene Database, 6885)
Link: https://ncbi.nlm.nih.gov/gene/6885
Set type: gene perturbation
Association: gene-gene associations by differential expression of gene A following perturbation of gene B
Measurement: gene expression by L1000 assay

Increased expression (250):
PAK1, TNNT1, MYBPC1, SIRT3, GNAS, MICAL2, MXRA7, SPRED2, TIMP3, CLNS1A, CEMIP, IFI27, AZGP1, IFIT1, SPATS2L, RTN2, SNX7, TNNC1, CX3CR1, AGT, ANXA3, DKK1, CEACAM1, RGS5, SCGB2A1,
SH3BGR, NFATC3, AREG, ALG8, KLHL41, ABCG1, ACTA1, PXMP2, ISG15, ABAT, POSTN, PDHX, SCGB1D2, IFITM1, SCGB2A2, PROM1, AAMDC, TGFBI, IFI44L, ENPP2, GAB2, COL5A2, TTN, COG7, MYL2,
MYL1, PTK2, RBM47, CLIC5, CYP2J2, TCTA, AKR1C3, CADM1, CDC14B, AKR1C2, SEZ6L2, STK38L, CSRP3, SLN, ASPN, SERPINH1, SEC14L1, KLF4, IL17RB, ASS1, CKM, COQ8A, SMPX, OLR1, TIMM17A,
EGR2, CP, OXTR, ATP6V1D, XYLT1, IFI6, NEK7, SOX9, RCAN1, INHBA, ACTA2, RSF1, UVRAG, SPRY4, PODXL, OLFML2B, CCND1, ARAP2, AP3S1, CD93, TPM3, SPARCL1, COL4A2, SYT1, IRF8,
CLIC3, SERPINF1, BAMBI, PCSK6, SLC2A10, A2M, DNAJB6, RAB32, FSTL1, PTN, IFI44, RGCC, BEX1, APOLD1, TEX10, HMGCS2, NARS2, SFTPB, AMACR, RRAS2, MB, RAP1GAP2, TGM2, SLC2A5, YWHAH,
AQP1, SLPI, NEBL, VEGFA, ITGAM, NUAK1, POPDC3, SPRY1, SERPINA1, MX1, MECOM, DENND1B, THBS2, SMAD7, MAP7, ADAMTS5, EIF2S2, METTL5, CA3, MNAT1, GAREM1, TJP2, ACTN2, OAS1, PIP5K1B,
NRBF2, CH25H, PTP4A3, KRT18, ANO1, PCNA, ID1, FBXW7, LAMC2, MET, ELL2, CCDC90B, F3, UBFD1, HIGD1A, KBTBD11, SLC15A2, CA2, GABARAPL1, KCTD14, MMP10, TNNC2, SAMD4A, CEACAM6, SH3BP4,
TMEM176B, WSB2, GPRC5B, CX3CL1, TCAF1, FZD5, PTPN3, SLCO2B1, GPRC5A, LDB3, RNF128, IRF9, PRSS23, PLS3, CD8A, CTNNA2, SMYD2, SLC7A6, HTATIP2, KCNJ8, SPON1, ACOT9, TNNI2, GLO1, MYOZ2,
MYOT, IFI35, WIPI1, PTGS2, SEMA5A, LTF, ACAA2, NXT2, POLDIP2, DKK3, CCDC88A, FILIP1L, HSPH1, S100A10, SYNGR3, CFB, NCOA3, CD200, TMEM41B, MYH2, TMCC1, CDH5, SIPA1L1, HMBOX1, SLC6A1,
SLC39A14, CSRP1, PIEZO2, RAB40B, CARD10, CCNA1, MYOM2, GOLIM4, TM4SF1, ANXA2, SELENOP, PSMD4, TIMP1, PYGM, LAMC1, TSC22D2, ROCK2, NAB1, FABP7, TMEM176A, BCL6, ESRP1, RNASE6, CDK2AP1, PTPRN2

Decreased expression (250):
SSBP2 SFRP1 RRS1 CD40 CA12 HOXC6 IKBKE CDC20 LCN2 KRT15 GAPDH CSTA CD9 PDZRN3 HHEX TMEM45A PDZK1IP1 SNCA ATP1A1 KRT13 SERPINE2 TMX4 CDCA4 RHCG IGFBP2
NTS SERPINB4 PLTP GAS1 OLFM4 ROBO1 NOTCH2 NPM3 EFEMP1 TMEM158 S100A7 CRABP2 AQP3 CYTH1 SLC43A3 PRKCSH PRKAR2B NVL S100A9 CTSC HMGB2 GNG11 EIF5A GREM1 ANPEP
CITED2 FABP6 SERPINB3 PCGF2 ZNF185 CXCL1 PRDX2 ZDHHC6 WASHC4 CLGN IL7R COL4A5 TFPI PDGFRL C7 CLU TM7SF2 HOXB6 CRISP3 LTBP1 SQSTM1 MAOA LDOC1 MCUB PTGER2
CHIT1 RMND1 ITGB3 TNC KRT19 MEIS2 MMP7 IGLL1 PDGFRA GNAI1 KYNU NQO1 GLOD4 NBPF10 CCL20 LY6D CPM SPRR2B NDN WTAP DCT MMD TACSTD2 PTPN13 SRPX
CDKN2C FCMR CDH3 CD82 NCAM1 ACP3 EPHX3 WT1 DPEP1 GPRASP1 CD79A GULP1 MAL SPRR3 SPART HOXC4 FCGBP GSTM3 ESR1 CXCL6 ETFB TCL1A P4HB ICAM2 VLDLR
MMRN1 TFPI2 MUC4 SLC7A7 CD320 RBPMS GALNT7 TNFAIP8 WASF1 HOXB2 SAP30 MYBL1 EMP3 TSPYL5 PPP3CA PMP22 GATM TBC1D9B UGT2B28 PPP1R1A PIK3CD WNT5A PKP1 CSGALNACT1 CXCL14
CRNN IGFBP5 SH3BGRL CRLF1 AEBP1 DDR2 MYL9 MYO5C BST2 PMEL SLC6A8 ODC1 ELANE PLCL2 MDK SREBF2 PLA2G4A MYH11 ELF1 TMPRSS11D LIN28A TMEM164 IRX5 RSBN1 CNR1
PLBD1 CXCL5 ADGRG6 SVIL CDKN1B ESPL1 PDCD4 NID2 VPREB3 POU2AF1 GUCY2C PRKACB MMP9 LRP8 RPL13A LRRC8B PI3 PLAAT4 SUSD4 LTA4H FADS1 SLC3A1 ENO2 ACVR1B PIMREG
NETO2 SUN2 CHIC2 RTN3 CTSA LARS1 STEAP1B SLC22A8 HOXB7 XPNPEP2 NMB CCL19 SLC39A8 PAPPA APMAP HNRNPA0 ECHS1 DDX41 PTBP1 GBE1 AZU1 DUOX2 GYPC PRG2 FOXL2
RBM3 XPNPEP1 WDR3 CD79B MT1G OSR2 PRR11 KLHDC8A CDCP1 ZNF721 DYNLT1 BUB3 VIM BCR TMEM47 SLC25A37 TGFA ECE1 HS3ST3A1 DCLK1 DCXR DUSP1 ACO1 CCN5 CENPM
